Organism: Homo sapiens
Source: Enrichr library RNAseq Automatic GEO Signatures Human
Set type: genes differentially expressed between conditions of a GEO RNA-seq study

Up-regulated or higher (250):
NAT1 FYTTD1 TOP2A USP38 CTR9 KLF5 ZNF326 ECD NRAS SYPL1 FBXO30 MARCHF5 PPP6C AKIRIN1 LMNA PEX2 YTHDF3 FGFR1OP2 PHF5A FAM168B RYBP TAF5L CD2AP TMED7 HINT3
USP12 RAB22A ARL4C TWSG1 CGRRF1 ZUP1 KLHL28 AKR7A2P1 ADIPOR1 ACTR1A SPTY2D1 STRAP ZNF709 MORF4L1 FBXO8 SORL1 FRG1 VAMP7 BACH1 TAF13 HIC2 GNAI3 ARCN1 YWHAZ CALM2
UBL3 NIPA2 MRPL47 HSPA9 BNIP2 PDCL UBE2D1 WDR82 KPNA4 COPS4 ARL8B PI4K2A EIF4H TMEM9B FBXL3 PAFAH1B2 MIEF1 DAZAP2 NIFK PPM1A DDX19B ZFP1 ITPRIP EZR SH2B3
RP11-864J10.2 BCLAF1 SLC7A5 EIF3A KLF13 RP11-80H18.3 IDS BCL7B RRM2B PAIP1 DEPDC1 MED13L PRPS1 DPM1 ADNP2 LAMTOR3 PLAA AL590762.10 CCDC174 SLC2A3P1 GSKIP TWF1 TIGAR MIER1 MRPS22
KCTD10 PPM1D SGTB TSLIG3B USP1 FAM174A PSME3 CDC42SE2 AAR2 UBE2B NMD3 CCDC28A PATL1 SNRPB2 SELENOT SPRTN SLC71A1 TSN GPR141 DERL1 HIPK1 SERINC1 GNE CAPZA2 NR1D2
UBAP1 CRY2 RNF11 MAPK6 EMC7 ZNF267 BTF3L4 RNF4 KIF5B KAT7 GTF3C4 GTF2B MMADHC RP2 UBE2N SNRK PNPLA8 RNF41 RP11-449H3.3 THAP12 EEF1A1P11 RBM18 MAPRE1 ZNF622 SPOCK2
P2RY4 MUC5B NDUFA5 ZBTB2 SUMO3 ZKSCAN2 TMX4 MTMR6 SLC25A33 KRAS ERF TFAM RAB18 ERH DHX9 SLC16A1 LSM14A RNF38 RNF6 PSMC1 ZNF416 ADAMTS10 FBXO28 CRNKL1 RBM15B
SRP19 SHOC2 ZKSCAN5 MIER3 CDS2 ETF1 DHX40 GNLY VMA12 ZDHHC5 FHIP2A RPN1 EMC3 ANXA7 MPC2 MOB4 TMED10 ACSL3 ZNF350 USF3 TOR1AIP1 CCNY PPP1R8 KLHL24 POMP
TMED5 GTPBP1 RP11-61N20.3 SECISBP2L HECA RMND5A AC005943.2 RNF138 NEDD1 CMTM6 TIMM23 COQ10B INTS12 BAHD1 CYLD BPNT2 DDX21 MMGT1 HAT1 RPF1 RAB5A PHC2 RHEB UBA2 RAB8B
KANSL2 RMP64 DRC5 MATR3 SP1 SEL1L GAS7 ZNF430 MYLIP DUSP14 CEBPG PAIP2 VPS26A F11R COIL TM9SF3 SP3 TMEM50A NDFIP1 GORASP2 RRN3 H3-3A CSDE1 NAA50 VCPIP1

Down-regulated or lower (250):
FBXW11P1, NSUN5P1, SGF29, AARS1, ACAP1, HSF4, RPP40, AC016577.1, TOP3B, MEF2B, SIRT4, ZNF485, FAM193B, DGAT1, RP11-216L13.16, ZNF594, SCRIB, EHMT2, AZIN2, INTS11, H2AC19, CCDC159, UNC13D, ZNF74, TAS2R4,
DDX11L1, RARG, INF2, CXXC1, RAB40C, MUSTN1, RP11-167N24.3, CDC25B, CROCC, TSC2, HGS, MCTS2, CTA-963H5.5, GSDMD, CTD-2369P2.10, VARS2, DRC7, NR5A2, SCN5A, RP11-834C11.7, SARS2, TBC1D3I, RTEL1, FLG2, IGKV2-30,
RHBDF2, PPP1R37, XRCC3, LRWD1, PELP1, ANKRD16, H2BC18, GAK, H2BC21, YJU2B, NAA10, TBXA2R, SNX27, SMAD9, ENGASE, RP11-147I3.1, C21orf140, RP11-407P18.1, SLC4A2, FBRSL1, CCDC200, NEURL4, GTF2IP23, GOLPH3L, CDK10,
ABCA7, PREB, MAMDC4, RPUSD1, AC024937.6, SLC37A4, ATP13A2, TNFSF10, D2HGDH, MRM1, TMEM198, RASSF7, NPR2, TMEM265, SLC12A9, RP11-562I5.2, GOLGA2P11, MRPS26, UBE2T, FAM156B, CYP11A1, SNAPC4, DHX16, SORBS3, ZNF692,
SMIM11, CYP4F30P, MITD1, PDCL3P4, ZNF234, DNAAF8, ZNF780B, AC008746.5, ANO7, CCL4L2, RBM4B, PNMA5, TTC22, SPATA20, TMEM94, MARK2, ZNF284, FBXW5, WFIKKN1, PRSS50, TMEM234, DNMT3L, NUDCD1, C1orf74, EXD3,
RRP7BP, PPP1R3E, NAPEPLD, AGAP5, PCED1A, SLC16A13, IRF7, NPIPB3, AEBP1, SPDYE11, STX16-NPEPL1, GTF2IP14, MUS81, LRRC75B, SCX, SLC26A6, CALML6, ZNF837, HDAC10, XAF1, CEL, KAT2A, INO80B-WBP1, SUZ12P1, RP11-551L14.8,
SLC75A1, PRIM1, MINPP1, FRS3, POLH, PDF, RP11-848P1.7, CYBC1, PLA2G6, RTEL1-TNFRSF6B, CROCCP3, TM7SF2, GIN1, GDPD3, EEF2KMT, CTC-559E9.6, XKR6, RP5-928E24.4, RPS21P4, MAP4K1, ADRB1, RPS20P35, SLC29A2, ACBD4, KYNUP3,
HHIPL1, RP11-266L9.4, FAM50A, SPSB3, HDHD5, ZC3H12C, MYO15B, RBBP8P1, ZNF177, PSMG3, AMT, P3H1, C1DP1, IGHGP, CAPN3, STX7, DBP, RP11-12A2.1, AC007192.4, LRRC45, ZNF48, POLR2J4, GRIA4, ZNF607, FAT3,
ELAVL3, GUSBP2, RASAL3, H2BC11, ARHGAP45, CCHCR1, SH2D3C, DOT1L, ANKRD13D, ALDH16A1, LMF1, EDN3, TECR, SPDYE9, OSBPL7, LRCH4, RTL8A, CARMIL2, SHROOM4, SYMPK, ECM1, SLC38A10, PLA2G4B, METTL21EP, IGIP,
AC074019.2, PRPF40B, HCG27, AMPD2, CH507-152C13.3, RIC8B, FANCE, TUBGCP6, C22orf46P, MMP11, TFEB, SLAMF6, TPRA1, AP000580.1, MIIP, SLC22A23, SPRN, RPUSD3, IGHA1, SLC17A9, CTC-471F3.5, ARHGAP4, SCML2P2, RABEP2, ZNF248

Gene list: Ror1 Antigen Involved Rho-Gtpase GSE114382 1
Study: GSE114382
